# Multidrug abc nomenclature resistance protein, PMC6017720 (Table1)

Organism: Homo sapiens
Source: Enrichr library Table Mining of CRISPR Studies
Set type: hits from tables of published CRISPR screens

Genes (11):
- ABCB1 (ATP binding cassette subfamily B member 1)
- ABCC1 (ATP binding cassette subfamily C member 1 (ABCC1 blood group))
- ABCC10 (ATP binding cassette subfamily C member 10)
- ABCC11 (ATP binding cassette subfamily C member 11)
- ABCC12 (ATP binding cassette subfamily C member 12)
- ABCC2 (ATP binding cassette subfamily C member 2)
- ABCC3 (ATP binding cassette subfamily C member 3)
- ABCC4 (ATP binding cassette subfamily C member 4 (PEL blood group))
- ABCC5 (ATP binding cassette subfamily C member 5)
- ABCC6 (ATP binding cassette subfamily C member 6)
- ABCG2 (ATP binding cassette subfamily G member 2 (JR blood group))

Study: PMC6017720
